Organism: Rattus norvegicus
Source: Enrichr library DrugMatrix
Set type: genes differentially expressed in rat or human cells and tissues after a compound
Resource: https://ntp.niehs.nih.gov/drugmatrix/

Up-regulated or higher (363):
Tbca, Cops4, Bsg, Ttc1, Gpat4, Jagn1, Selenof, Uxt, Igfbp3, Cd302, Ppa1, Kcna2, Rdh16, Apoa5, Prph, Sert1, Selenop, Hacl1, Rack1, Hmga2, Mst1, Rpl10a, C1qc, Grpel1, Psma4,
Slc25a33, Tpd52l2, Trir, Tmem176a, Tmcc2, Kgd4, Cox14, Mrps7, Mcrip2, RGD1561181, Timm8a1, Mrpl15, Plau, Atp6v0b, Dcxr, Timm10, RT1-Da, Dao, Higd2a, Tram1, Gemin6, Akr1c14, Spp2, Ahcy, Emc3,
Ndufb8, Apoo, Adora3, Pecr, Echdc2, Mrps31, Mrps5, Agxt2, Sar1b, S100a16, Pnp, Rps20, Jtb, Rbis, Pttg1ip, Cyb5a, Sephs2, Gnmt, Vps51, Hp, Psmd6, Apoa2, Mdh2, Herpud1, Pemt,
Pigu, Ftcd, Nr1i2, Wfdc2, Clk4, Atp5mc2, Uqcrc2, P4hb, Bcas2, Ssna1, Cela1, Slpi, Eif5, Puf60, Micos10, Vdac2, Rbp1, Uqcc2, Grn, Bola1, Rnls, Cisd1, Vps29, Pfkfb1, Pfdn5,
Mmp2, Urod, Mrps33, Pfdn1, Mpc1, Apcs, Serpind1, Adra1b, Tmem205, Vps25, Clec4f, Cdo1, Ndufb11, Stat3, Ndufs7, Dnajc15, Cd1d1, Psmb7, Ciapin1, Smim14, Hpn, Psmd3, Cpt1a, Atp5pb, Pop5,
Chst10, Nipsnap1, Mtch2, Acaa2, Phb2, Tnfrsf9, C18h18orf32, Gstt3, Ppif, C4bpa, Rps11, Psmg1, Apoa1, Hoga1, Cdc42, Parl, Ube2b, Tmem147, Psmd13, Rps10, Erlin1, Itpa, Atraid, Cd63, Sub1,
Aldh3a2, H1f0, Bet1, Rps6, C1h11orf58, Gusb, Rab17, Ndufa5, Fkbp11, Plac8, Fmo3, Npc2, C5h1orf50, Serpina3c, Dio1, Vkorc1, Prdx2, Mat2b, Psma5, Csad, HSD3B, Txnip, Iah1, Sec11a, Fmc1,
Idh3g, Ptgis, Hrg, Txndc12, Gsta2, Tmem126a, Sds, Cops9, C1qbp, Tmub1, Atp6ap2, Mbl1, Slc37a4, Khk, Atp1b1, Camk1, Nubp1, Glod5, Lage3, Tmem256, Yipf1, Mrpl17, Dmac1, Mrpl14, Prdx4,
Acsl4, Nae1, Amacr, Pgam1, C5l1, Slc2a2, Mrpl16, Ibsp, Pcmtd2, Fbxo9, Psme1, Txndc15, Tacr1, Oas1k, Gstp1, Nqo1, Churc1, Ddc, Ephx2, Cnot10, Pbld1, Wbp2, C4bpb, Psmb10, Rps19,
Msrb1, Polr2g, Sult1e1, Hspe1, Nme3, Ctla2a, Rcl1, Immt, Glyatl2, Nudt21, Tmem218, Psma6, Phpt1, Shmt2, Gnpnat1, Rnd2, Mrpl28, Timm13, Atp5po, Echs1, Acsm2, Cycs, Rab29, Mterf4, Pabir1,
LOC679725, Tmem50a, Selenbp1, Polr2i, Tmem14c, Mat1a, Cox5a, Rnf7, Mrps23, Fcgrt, Mrpl43, Ivns1abp, Popdc2, Cdc50a, Nedd8, Actl6a, Pnpla2, Acadvl, Banf1, Rps15, Arf5, Tmed7, Pgk1, Kcnt1, Cbr4,
Hprt1, Psma2, Use1, Cyp17a1, Alas2, Yipf5, Bri3, Prodh2, Mcee, Tp53i13, Cstb, Serp1, Kynu, Pah, Serpina10, Araf, Pex39, Timm23, Btf3, Fmo5, Prkar2a, Crem, Mrps24, Tmem223, Mag,
Cp, Atp5mc3, Klc4, Tat, Fcf1, Apoe, Ethe1, Gfm1, Pold4, Nlgn2, Mrps16, Omd, Cnpy3, Tmt1a, Myo1b, Lamp1, Fmo1, Pklr, Mrps12, Kmt2b, Selenow, Ca3, Laptm4b, Aadac, Dctpp1,
Rpl18, Rab5if, Naxd, Gstm1, Ndufb5, Cyp7a1, Eef1b2, Ctss, Atp6v1h, Dhrs1, Rpl12, Npm1, Cks1b, Rars2, Rab11a, Taldo1, Eif3g, Cib1, Polg2, Tyrobp, Txn1, C9, Fcna, Acyp1, Slc25a3,
Capn15, Babam2, Mrpl9, Prkag1, Mbd3, Jade1, Degs1, Smad5, Pccb, Gc, Alb, Serpina3n, Gadd45gip1

Down-regulated or lower (237):
Hspa8, Msmo1, Rfc1, Map2k5, Nit2, Sparc, Rps5, Ldha, Amfr, Ehhadh, Eef1g, Fads2, Acp2, Acly, Furin, Rnase4, Creg1, Rpl32, Papss2, Itih4, Acox1, St3gal6, Ak2, Otc, Slc25a30,
Stbd1, Lipc, Park7, Kat2b, Ube2f, Atp13a1, RGD1309362, C1s, Acaa1b, Mgst1, Gck, Pxmp2, Cct2, Aadat, Serping1, Etfb, Orm1, Kank1, Psmb4, Myh9, Nfib, Ece1, Crot, Rida, Uqcrh,
Ndufs2, Akr1d1, Tm9sf2, Osgin1, Rpl35a, Ugp2, Hao2, Cyp2e1, Syvn1, Srd5a1, Retsat, LOC685548, Prdx1, Kmo, Acta2, Fabp1, Pdia3, Adtrp, Cpb2, Adh1c, Gbe1, Fgb, Pmvk, Rps8, RGD1565157,
Cmbl, Gdi2, Tmem150a, Lypla1, Tmem254, Nomo1, Isca2, Dnajc3, Mxd4, Serpina3m, Ppdpf, Tsku, Gsta3, Cideb, Depp1, Hmgcs1, Stard10, G6pc1, RGD1565889, Insig2, Hdac1, Cth, Hnrnpm, Zdhhc4, SULT1C1,
Tnfrsf1a, Rpl29, Idi1, Mtarc2, Hmgb1, F10, Plg, Upb1, Tpt1, Dhtkd1, Pon2, Scarb1, Gch1, Cyp51, Cyp2c22, Nrbp2, Fah, Fam162a, Akr1a1, Hmgn1, Rps17, Zfp36l1, G0s2, Fabp7, Aox1,
Cdh1, Tmbim6, Fth1, Cyp2a2, Gclc, As3mt, Prkd3, Fetub, Tubb4b, Pyroxd2, Reep6, Cyp3a23-3a1, Ndfip1, Adhfe1, Ephx1, Pdia4, Os9, Slc19a2, Dgat2, Lrp1, Gamt, Cfi, Tsc22d1, Sult1a1, Hif1a,
Pgrmc2, Fam120a, Tnfsf12, Hypk, Alad, Vtn, Tgoln2, Aldh6a1, Nipsnap3a, Cyp4f6, Ccdc47, Maob, Hhex, Atp5f1c, Tspan31, Zc3h15-ps3, Pcbp1, Ang, Sc5d, Cavin3, Fh, Enpep, Mgat4b, Enpp3, Ctsc,
Bach1, Acsl1, Chpt1, Agt, Adra2b, Abcb11, Dhrs3, Smpdl3a, Hspa5, Cyp2c11, Stac3, Cyp1a2, Eef2, Psme2, Wbp1l, Tst, Akr7a3, Gjb1, RGD1564906, Acadm, Fasn, Atp5f1a, Cltc, Nt5e, Cxcl12,
Pts, Eci3, Acss2, Avpr1a, Glul, Ybx1, Clta, Slc22a18, Man1a1, Sult2a1, Sdc2, Rpl39, Vegfa, Gucy1b2, Nsdhl, Tpsb2, Nrep, C3, Hnrnpk, Fads1, Cyp2c6, Chdh, Apoc1, Hibadh, Azgp1,
Ankrd13c, Smpd1, Pck1, Optn, Ugdh, Mvd, Grhpr, Scp2, Psmb3, Diaph1, Kdelr2, Ndufb7

Gene list: Ethylene Glycol-3525 mg/kg in Water-Rat-Liver-0.25d
